Organism: Homo sapiens
Source: Harmonizome dataset CMAP Signatures of Differentially Expressed Genes for Small Molecules
Set type: small molecule perturbation
Association: gene-small molecule associations by differential expression of gene following small molecule perturbation
Measurement: gene expression by microarray

Increased expression (100):
ARL14, ASNS, ATF3, BCL6, BHLHE40, BIRC3, C1orf54, CCL5, CCNG2, CD55, CD83, CHAC1, CLBA1, CLGN, CXCR4, CYP1A1, DDIT3, DDIT4, DDX60, DNAJB9, DUSP1, DUSP4, DUSP6, EGR1, EGR2,
EGR3, EGR4, EMID1, ETS2, ETV5, FOS, FOSB, FOSL1, GADD45A, GEM, H2BC11, HBEGF, HERC5, HERPUD1, HMGCR, HSPA6, ICAM1, IER2, IFIT1, IFIT2, IFIT3, IFNB1, INHBE, INSIG1, IRF1,
ISG20, JUN, KDM6B, KLF10, KLF2, KLF6, LARP6, LDLR, LIF, LPIN1, LTB, MAFF, MT1E, MT1F, MT1H, MT1HL1, MT1X, MT2A, MVD, NFIL3, NR4A1, NR4A2, NR4A3, NUPR1, OASL,
PHLDA1, PMAIP1, PPP1R15A, RIGI, RND1, SAT1, SEC24D, SH3TC1, SLC1A4, SLC2A6, SLC30A1, SLC7A11, SLCO4C1, SOX9, TAT, TGIF1, TNFAIP3, TRIB1, TRIB3, TRIM2, TXNIP, VEGFA, VLDLR, ZFP36, ZNF165

Decreased expression (98):
KYAT1, ECHDC1, RTL10, CORT, ADAP2, TM6SF1, RGS19, GSTT4, CEBPA, LOC730101, DBF4B, UBOX5, ACTL8, TMEM212, PP14571, SNX15, LRFN3, MAB21L4, SLC12A9, TCTA, PCDHB3, PRR14L, RASAL1, FOXI1, CWF19L1,
SAYSD1, PLCB3, S100A9, TGFB1I1, GPR27, CRIP1, ZNF574, SLC9A5, POP1, LRRC49, SLC46A3, IL20RA, IFI27, ERN2, RHPN1-AS1, PLEKHO2, SKP2, PRF1, B3GNT3, NCALD, SOX3, NT5DC3, BTF3P11, ITPKB, GIT1,
GPR19, ZNF134, POLR1HASP, CCZ1B, ABHD17B, TRMU, CACNA1D, UNC119, CAMK1D, TRAF5, CCNE2, CTPS1, SCAI, ADGRA3, OSGEPL1, SCGB2A2, LOC729164, TRAF6, GPRASP3, CSF1R, NPM3, ZNF573, MEFV, A1CF, RALGPS2,
JMJD4, ARPIN, SLC12A6, CDC25A, DSPP, KCNS3, PSG4, RNF126P1, SH2D4A, FAN1, DENND2B, IDI2-AS1, PIGQ, GSTCD, S100A4, KCNN4, SLC16A10, PLCXD1, GRTP1, C10orf88, B3GNT1, HOXC8, SPC25

Set: astemizole-6807
